Gene set: dimethyloxalylglycine Cardiomyocytes GSE71560
Species: Homo sapiens
Database: Enrichr library RNA-Seq Disease Gene and Drug Signatures from GEO
Study: GSE71560
Set type: genes differentially expressed between conditions of a GEO RNA-seq study
Resource: http://www.ncbi.nlm.nih.gov/geo/

Up-regulated or higher (498):
ACTA1 ADM AFF4 AGAP1 AGO2 AHNAK AHNAK2 AK4 AKAP17A AL513122 ALDOA ALDOC ALKBH5 ALPK3 AMOTL2 AMPD2 ANGPTL4 ANKRD1 ANKRD37 ANKZF1 ANO6 AP000769 APOA4 AQP1 ARCN1
ARFGAP1 ARFGEF3 ARG2 ARHGAP45 ARID3B ARL5B ARL8B ARRDC3 ASPH ATF3 ATF4 ATG9A ATL2 ATP11B ATP2C1 ATRN ATXN2L BBX BCAT1 BHLHE40 BNIP3 BNIP3L BRWD1 C1orf21 C8orf58
CALR CALU CANX CBL CCDC141 CCDC85C CCNG2 CCNI CD2AP CDCA4 CDH2 CDK19 CDKN1C CERS6 CGNL1 CLDND1 CLIC4 CLK1 CLK3 COL17A1 COL3A1 COPB1 COX7A2L CPEB4 CPOX
CREBRF CRIP2 CRKL CRY1 CSNK2A1 CSRNP1 CSRP3 CTSB CUX1 CXXC5 CYCS DARS1 DCP2 DDIT3 DDIT4 DDX3Y DDX41 DENND4C DLGAP4 DNAJB2 DNAJB9 DNAJC3 DNM2 DOT1L DSC2
DSG2 DSP DST DYNC1H1 DYRK1A EEF1A2 EGLN1 EGLN3 EIF1 EIF2A EIF4A2 EIF4B EIF4H ENO2 ERF ERO1A ERRFI1 ESYT2 ETV5 EXTL3 EZR FAM13A FAM162A FAM168B FAM219A
FAM47E-STBD1 FBXO32 FBXO42 FEM1C FGF11 FHL1 FKBP4 FLNC FLT1 FN1 FNDC3B FNIP1 FNIP2 FOS FOSL2 FOXJ3 FOXO3 FTL FUBP1 FUNDC2 FXR2 FZD7 GABARAPL1 GADD45A GAN
GAPDH GARRE1 GARS1 GATA6 GBE1 GFPT1 GGA2 GLUL GNA13 GOLGA2 GOLGA4 GPAT3 GPI GPRC5C GPT2 GSE1 GYS1 HDAC5 HDAC7 HDLBP HECA HELZ HERPUD1 HILPDA HIPK3
HIVEP2 HK1 HK2 HNRNPDL HSP90B1 HSPA13 HSPA5 HSPA8 HYOU1 IER5L IFRD1 IGFBP2 IGFBP3 IL1RAP INSIG2 INSR IRF2BP2 ITCH JAG1 JMJD6 JMY JUN JUP KCMF1 KDELR2
KDM3A KDM4B KDM5B KDM5C KDM6B KDM7A KLF10 KLF6 KLHL24 KMT2A KMT2C KMT2E KRT18 KRT19 KRT8 LBH LCOR LDHA LIMCH1 LMAN1 LNPK LONP1 LOX LOXL2 LRP1
LRRC59 LRRFIP1 LSM12 LYSMD3 MAFG MAFK MAN1A1 MAP2K1 MAP3K2 MAP4 MAPK6 MBNL2 MED13L MIB2 MICAL3 MIF MIMS1 MITF MME MNMIP1 MRPS6 MTFP1 MTHFD2 MTMR3 MTRNR2L1
MTRNR2L6 MTRNR2L8 MXD1 MXI1 MXRA7 MYO1E N4BP3 NAB2 NAMPT NCKIPSD NDRG1 NEDD4L NEK7 NELFA NFAT5 NFIL3 NGLY1 NOCT NOTCH1 NPEPPS NPPA NPPB NR4A1 NUDT4 NUP58
ODC1 OGA OTUD1 P4HA1 P4HA2 P4HB PARD3 PATL1 PBX3 PCBP1 PCDH7 PCGF5 PDE10A PDE4D PDIA4 PDIA6 PDLIM2 PDLIM3 PDZRN3 PER1 PFKFB3 PFKFB4 PFKL PFKP PGAM1
PGK1 PGM1 PGM2 PHC3 PHF1 PHF3 PHIP PIM3 PJA2 PKM PLAG1 PLEKHA2 PLEKHA8 PLIN2 PLOD1 PLOD2 PNRC1 POFUT4 POPDC1 POU2F1 PPARGC1A PPME1 PPP1R13B PPP1R15A PPP1R3C
PPP2R5B PPP4R2 PRDX6 PRKAA2 PRRC1 PRTG PTP4A1 PTPRF PTPRK PTTG1IP PXN RAB11FIP5 RAB6A RAB8B RARA RBM20 RBM33 RBM39 RBPJ RFTN1 RGS4 RHOBTB2 RHOT1 RICTOR RIOK3
RLF RLIM RNF126 RNF150 RNF169 RNF38 RNMT RORA RP11-415I12 RPN1 RRAD RRAGD RSBN1 RSRC2 RTN4 RYBP RYR2 SACK1A SAMD4A SAMTOR SARAF SARS1 SBNO1 SCD SEC24A
SEC24B SEC61G SEL1L SEMA4B SEMA5B SERPINB9 SERPINE2 SERTAD2 SHMT2 SIAH2 SIPA1L2 SLC16A3 SLC17A5 SLC25A36 SLC25A4 SLC26A6 SLC2A1 SLC2A14 SLC2A3 SLC35E1 SLC38A2 SLC39A14 SLC3A2 SLC44A2 SLC4A2
SLC5A3 SLC6A8 SMAD2 SMAD3 SMAD7 SMAP1 SMG1 SMG5 SND1 SPATA13 SPRED1 SQSTM1 SSR3 STAG2 STARD4 STC1 STC2 STT3A SUN1 SURF4 TAOK1 TBC1D4 TBC1D9B TBL1XR1 TENM3
TENT5A TES TET1 TET2 TFRC TGIF2 THBS1 TIPARP TMED10 TMED2 TMED7 TMED9 TMEM185A TMEM45A TMEM47 TMF1 TNFRSF10B TNFRSF10D TNFRSF12A TNIP1 TNKS TNPO1 TPD52 TPI1 TPT1
TRAM1 TRIB1 TRIO TSC22D1 TTC17 TTN UAP1L1 UBC UBE2O UBR4 UGCG UHMK1 UNC119 USP28 USP32 VAPA VDAC2 VEGFA VIM VLDLR WASL WDR26 WDR45B WDR74 WSB1
XBP1 XPO1 XPOT YEATS2 YPEL2 YWHAG YY1 ZBTB10 ZFAND5 ZFP36L1 ZFR ZMIZ1 ZNF12 ZNF143 ZNF148 ZNF160 ZNF219 ZNF292 ZNF354B ZNF395 ZNF436 ZNF516 ZNF592

Down-regulated or lower (495):
MYH10, EIF3L, MTCH1, PRKDC, PA2G4, IGFBP7, TNFRSF19, TMEM245, ANK2, PBX1, VCAN, UBA1, GANAB, HSP90AA1, MCM4, CCND2, COL4A1, TRH, IDH2, SMARCA5, WDR1, NUDT21, CHD4, DDX6, MARCKS,
RPL32, PDE4DIP, ATP1B1, SPARC, HMGB1, ADAMTS19, ERBB2, RPL29, FLNA, HSPA1A, TNNT2, DICER1, PRDX5, IGDCC3, CAPNS1, CBX5, MFGE8, CALD1, HSBP1, EMP2, HP1BP3, NSD1, RPS3, CNN3, CCND1,
COL18A1, MT-CYB, GNS, SLC25A6, RPS18, PFN2, COL4A2, NOTCH2, CCDC80, APLP2, PALM2AKAP2, GNG12, LRBA, CAPRIN1, SESN3, DSTN, ACTN1, SHC1, RPL12, ATP1A1, CSRP2, CLSTN2, HNRNPA1, CDH6, TASOR,
ANXA2, SYNE2, TGM2, EEF1A1, DCBLD2, MYL7, RPL7, TSPAN9, PLLP, TMEM167A, COLEC12, MACF1, BLTP2, KIF20A, DOK4, H2BC8, HSPD1, FADS1, DNMT3A, BMP5, ANK3, DDX3X, PLN, MATN2, SORBS2,
RPL11, CAND1, OAZ2, HACD3, RPS10, LIX1, MT-ND3, MAP1B, SULF1, TMPO, YWHAB, RGS5, PLCG2, PPIA, H2AZ2, CIRBP, APP, RPL7A, CALM1, H2AZ1, KDR, GNAS, EEF1G, ITGB1, MDH2,
MT-CO1, H3-3A, ATXN7L3B, ACTA2, NIPSNAP1, ATP5PO, ADGRA2, PTMA, RPL27, LAPTM4B, ADD3, UBB, NREP, HMGA1, FBXL5, ALPK2, PODXL, RPS17, ACTR1A, C5orf24, RPL8, MCM3, FREM2, SNRPN, YWHAZ,
PDK1, CBX3, SOD2, LAMB1, ILF3, SUPT16H, SRSF1, RPS11, MEF2A, BEX3, ATP5PB, DDB1, HADHA, PLD3, RPL7L1, ZNF664, EEF2, MYL3, NEBL, ABAT, SERPINH1, CNTNAP2, RPL23A, NES, H4C11,
RPS15, CACNA1G, XRCC6, MT-ND5, LAMB2, EIF4EBP2, RPL18A, PKP2, CORO1C, PEG10, C6orf89, LDHB, MYOCD, ADAMTS1, FSTL1, AHCY, SH3BGR, IPO5, MYH9, YBX1, CDC42, NID2, AC010970, USP5, PRKAR1A,
DDX5, COL4A6, HMGN2, EID1, EIF5A, PRDX1, TUBB4B, LGR4, NRSN1, DKK3, MDH1, SLC38A1, RBBP4, FXYD6, TECRL, CTNNB1, JPH2, CRB2, WLS, DDX17, TUSC3, RPL15, MYBPC3, CFL1, POPDC2,
LARS1, ATP5F1B, NCAPD2, RPS7, HNRNPC, TNNI1, TLE5, LSM4, AP2M1, TAGLN, SRP9, ITM2C, HNRNPH1, GNAI2, HIGD1A, LTBP1, RPL9P8, MT-ND4, HSPA4, PRDX2, ACLY, TUBA1C, PTGFRN, TNNC1, HNRNPAB,
CDH3, LRATD2, ADAR, STMN1, SFRP5, HAPSTR1, STAT6, PYGB, SMARCA4, WNT2B, COL1A1, HIF1A, RPL17, MLEC, H1-4, H1-5, H1-10, TRIM44, APOE, SCAF11, DPYSL3, KNTC1, ATP5F1A, NEK9, PRRC2B,
TIMP3, H2BC4, H1-0, RPS20, HNRNPA2B1, SKP1, ISYNA1, STARD7, MAGED2, UNC45B, RPL27A, ATP2B4, RPL37A, DHFR, CCT7, DAG1, MEST, RPS25, PPP1CB, CDKN1A, OGDH, MEGF8, TUBA1B, PHB2, ATF7IP,
TUBB, TUBA1A, PTMS, NNT, NYNRIN, EXOC7, YWHAQ, MAGED1, ASPM, BZW2, XPO4, PARP1, HMGA2, SKIC3, RPL19, RPL13, SRP14, SOX4, NONO, RBM8A, SET, NAP1L1, ATP5PD, VCAM1, ANXA6,
IARS1, SFRP1, VCL, MSN, FOCAD, AC013461, HMGCS1, WNK1, ADH5, EIF4G2, RPS6, YWHAE, PPEF2, CCN2, MACROH2A1, GSTP1, TMBIM6, COL2A1, TBX18, TPM1, COXFA4, XRCC5, FAT1, HLTF, RAN,
IGFBP5, GTF2I, H4C14, CXCL12, AP2B1, RPS8, RPS27A, RPS2, NACA, NUCKS1, MTRNR2L12, TJP1, MSRB3, NGRN, RESF1, BSG, PDLIM5, H1-3, HMGN1, RBFOX2, SMARCA1, UNC5B, MORF4L1, TLN1, TCAF1,
SLC25A3, CALM2, MYLK3, QPRT, LANCL1, PHACTR2, CALM3, TGFB2, PPP2R1A, CKM, RCC2, COL1A2, H1-2, TOP2B, MDK, CEMIP2, KCTD12, DPYSL2, HNRNPU, ACTN4, DCAF8, PRDX3, CSRP1, ID3, SELENOW,
FTH1, MMP15, C1orf198, CPSF2, SLC8A1, EWSR1, AKAP12, RPSA, MICAL2, ACTC1, CAPZA1, RPL4, MYL4, RPS3A, NAV2, RPL30, FLRT2, ARPP19, VCP, RPL3, SERBP1, MYL9, HSP90AB1, EIF3C, PFKM,
RPS4X, LRRC10, TRIP12, RPL5, PSAP, CTNND1, RPS24, BAMBI, MYL6, MYOM1, NCOA4, GLUD1, RHOBTB3, MARCKSL1, PSMD2, RPL13A, FDPS, CPXM1, MT-CO3, SERF2, SUGP2, RPL35, AFP, ACTB, LAMA2,
SVIL, RPS19, RPL6, POLR2B, RPS23, LDB3, PFN1, GLO1, CSE1L, NME4, ACTG1, PHKB, CCT5, MPRIP, PEBP1, RPL10A, MATR3, TRIM28, ANXA1, TMSB4X, DDR1, IGSF3, H3C8, EIF4G1, RACK1,
PXDN, RPLP0, SMYD1, HNRNPK, TPM4, RCSD1, LAMC1, PTK7, MDM2, ENTPD4, MRFAP1, HUWE1, PLS3, RPL41, ADD1, DES, MT-ND1, RPL23, PGRMC1, ATP2A2
